PHYHD1
Homo sapiens, CM4AI KOLF21J CRISPRi Gene Perturbation Atlas, Harmonizome

Up-regulated genes (210):
ABCA4, ACP4, ACP7, ADGB, ADRB2, AGXT2, AIFM3, ALOX15B, ANKRD40CL, ANPEP, APOA1, ARHGAP20, ARHGEF35, ARHGEF38, ARRDC2, ARSF, ARSI, ART1, ASB12, ASGR2, ATOH7, BHMT, BOLA2, BTK, C12orf56,
C5orf46, C8orf48, C8orf74, CACNA1D, CAPN14, CATSPER4, CATSPERH, CCDC152, CCDC178, CCDC38, CCDC68, CCN3, CD22, CDK18, CFAP206, CFAP73, CHMP5, CHP2, CHRNA6, CLCC1, CLDN5, COL7A1, CRH, CRYBB3, CSNK2A3,
CST4, CTSW, CUZD1, CYLC2, CYP4A11, DAB2IP, DCAF4L1, DES, DMTN, DPEP2NB, DRAP1, DSP, DUSP18, DUSP9, EFHD2, EMP1, ENDOU, EP300, FAM117B, FAM131C, FAM221B, FGF16, FHL1, FIBIN, FTCD,
GABRA4, GBP3, GBX2, GDF5, GDNF, GJB3, GLIS1, GLP2R, GLUD2, GLYAT, GLYATL3, GOLGA4, GOLGA6D, GOLGA6L4, GPR35, GPR83, GRXCR2, GZMM, HEPHL1, HLA-DOA, HORMAD2, HSPB2, IFITM10, IL17B, INHBC,
JHY, KCNA7, KCND3, KCNV1, KDR, KIF12, KIFC2, KISS1, KLK4, KMO, LCP2, LENEP, LHFPL7, LMO1, LPAR5, LRG1, LRRC55, LRRC63, MAGIX, MAPK11, MINAR2, MIP, MTFP1, MYCL, MYO10,
NGB, NIPSNAP3B, NISCH, NLRP14, NLRP4, NOBOX, NOTUM, NOX3, NPB, NPFF, NPM2, NR5A1, NUP210, NXPE1, NYAP2, OR13C4, OR1Q1, OR2AT4, OR8G5, OVGP1, OXER1, PAX5, PCDH17, PCDHGA8, PFN2,
PGBD4, PIEZO2, PIK3R6, PKD2L1, PLA1A, PLIN1, PLPBP, PNKD, PNLIPRP2, PPIAL4G, PRR29, PRRX2, RASAL3, RBAK, RGS7BP, RHBDL1, RLN2, RNF113B, RNF212B, RSPO3, SAMD15, SCX, SERPINB3, SHC2, SHISA7,
SHOX, SIDT1, SLC23A1, SLC31A2, SMARCE1, SMIM31, SSTR1, ST18, STX11, TCAF2, TCN1, TEKT5, TEX11, TG, TGM1, TLCD5, TMEM229A, TNIK, TNS4, TPPP, TREH, TRPC7, TWIST1, UGT1A5, UMOD,
VAT1L, VSX2, VWA5B1, WDR83, WFDC10A, WFDC13, ZACN, ZCCHC18, ZNF540, ZNHIT3
